Organism: Homo sapiens
Source: CM4AI KOLF21J CRISPRi Gene Perturbation Atlas, Harmonizome

Up-regulated genes (230):
AADAT, ADGB, ADH1A, ADRA1B, ALDH1A3, ANGPTL3, ANKS4B, APBB3, AQP1, AQP4, ARHGAP20, ARL13A, ARL14EP, ARL14EPL, ARMH2, B3GAT2, BBS2, BCO1, BCO2, BDKRB2, BICC1, BOLA3, BTNL2, BTNL8, BTNL9,
C19orf18, C1orf202, C1QTNF1, C20orf144, C2orf78, CA6, CACNG1, CARD11, CARD9, CCDC163, CCL5, CD14, CD160, CD96, CDKN2A, CEP78, CFAP70, CFAP99, CGNL1, CHCT1, CHRDL2, CLEC12A, CNGB1, CREG2, CRTAM,
CSRP3, CYP4A22, DAB1, DHRS2, DMP1, DMRT1, DNAAF1, DND1, DOK7, DROSHA, EDAR, EDN3, EFNA5, EGFL6, ERMN, ETV7, FAHD2A, FAM107A, FAM163A, FFAR1, FGF3, FIBIN, FITM1, FUT3, GALM,
GALNT9, GBA3, GBX1, GCH1, GCSAM, GGN, GJC2, GLOD5, GLYATL3, GMCL2, GMNN, GPR150, GREM1, GREM2, H2BC10, HES2, HLF, HRCT1, HTR1E, HYDIN, IDUA, IHH, IL1A, IL21R, INPP5B,
IRS4, ITGB7, JRK, KCNE2, KCNJ9, KIAA1210, KLHDC8A, KLHL35, KLHL41, KRTAP13-2, LAMC3, LANCL3, LENEP, LGALS14, LOC124901449, LOC124903372, LPA, LTBP2, MAMLD1, MBOAT4, MEIOC, MEIS1, MIXL1, MPP7, MS4A4A,
MTMR1, MUCL1, MYBPC1, MYL4, NDUFC2, NLRP6, NOX3, NSRP1, NT5C1B, OAS2, OC90, OIT3, OOSP1, OPTC, OR10A3, OR13H1, OR1R1, OR2F1, OR56A1, OR56A4, OR8D4, OR9H1, PARP10, PCDHB6, PCP2,
PCP4L1, PDE6C, PDF, PGAP2, PIRT, PLK5, POU3F2, PPP1R3G, PRB4, PROC, PROKR1, PRR4, PRSS54, PSMA8, PTPRG, PTRH1, QTMAN, RAD21L1, RGL4, RGS11, RIBC1, RNASE1, RNASEL, RRP15, RSPO3,
RTBDN, RTP3, S100G, SCGN, SCN10A, SCN2B, SEC14L3, SGCZ, SHE, SLC12A3, SLC22A25, SLC22A7, SLC25A41, SLC2A7, SLC6A2, SMCO1, SMIM43, SMIM45, SMYD1, SOAT2, SPAG6, SPAG8, SPEGNB, SSTR3, STRA8,
SULF2, SYNE3, TAFA3, TAS2R19, TBPL2, TBX15, TEKT5, TEX11, TMA7B, TMEM176B, TMEM190, TMEM88, TNFSF18, TPPP, TSPO2, TTLL8, ULBP1, UPK1B, UTS2R, VPS36, WDR87, WNT3A, ZFP3, ZNF385A, ZNF628,
ZNF648, ZNF799, ZNF843, ZNF91, ZNF99

Silenced gene: TIFA
